Organism: Homo sapiens
Source: Enrichr library MCF7 Perturbations from GEO
Set type: genes differentially expressed in MCF7 cells after a perturbation
Resource: http://www.ncbi.nlm.nih.gov/geo/

Up-regulated or higher (340):
ACKR3, ACP1, ACTA2, ACTB, ACTG1, ACTG2, ACTN1, ADRM1, AEN, AHSA1, AIMP2, ALKBH5, AMZ2, ARHGDIB, ARID5B, ATG101, ATP5MJ, ATP6AP1, ATP6V1G1, B2M, BAG3, BAMBI, BASP1, BCYRN1, BRD2,
BRK1, BTG1, BUD23, BUD31, C9orf78, CA12, CALM2, CALML5, CAMLG, CAP1, CAPN1, CASZ1, CAV1, CCDC6, CD24, CD81, CDC37, CEBPB, CFL1, CHTOP, CHURC1, CITED2, CITED4, CLDN3, CNBP,
CNDP2, COMMD3, COX16, COX6A1, COX7A2, CSRP1, CTSL, CYB5D1, CYB5R1, DAD1, DDIT4, DDX18, DDX24, DDX41, DDX47, DDX55, DDX56, DEDD2, DHRS7, DKK1, DNAJA1, DNAJB1, DNAJC28, DSTN, DUSP4,
EAPP, EDF1, EDN1, EFHD1, EFNA1, EIF2B2, EIF3D, EIF3G, EIF3I, ELF3, EPAS1, ERRFI1, ETFA, FAM110A, FAM174B, FAM32A, FDXR, FGD3, FOXA1, G3BP1, GARS1, GDF15, GHITM, GLO1, GLRX5,
GMFB, GNS, GOT2, GTPBP4, GUK1, GUSB, H1-2, H19, H2AC18, H2AC20, H2BC12, H2BC21, H3-3B, HCFC1R1, HGS, HNRNPA0, HSBP1, HSPA5, ID3, IER3, IFIT2, IGFBP5, IMP3, INAVA, INHBB,
IRF1, IRF9, IRX2, ISG15, KDM5B, KLK6, KRT10, KRT13, KRT15, KRT16, KRT17, KRT18, KRT8, KRT80, KRT81, LAMP1, LASP1, LGALS3, LINC00592, LITAF, LLPH, LSM5, LXN, MAGOH, MAL2,
MALSU1, MAN1B1, MAPRE1, MARCKSL1, MBD4, MED6, MKRN1, MRFAP1, MRPL15, MRPL20, MRPL27, MRPL33, MRPL41, MRPL46, MRPS17, MRPS21, MRPS23, MTMR14, MUCL1, MXD4, MYH9, MYL12A, MYL12B, MYL6, MYLIP,
MYOF, NAA20, NDUFA1, NDUFA2, NDUFAB1, NDUFS5, NET1, NFKBIA, NGRN, NHP2, NIBAN2, NIFK, NINJ1, NOP10, NOP2, NQO1, NSUN2, PALLD, PAPOLA, PARK7, PAWR, PCBP1, PDCD6, PDLIM1, PEX11B,
PHAX, PHB1, PHRF1, PIGY, PIK3R2, PITPNB, PLEKHF2, POLE3, POLR1C, PPA1, PPP1R2, PPT1, PRDX1, PRICKLE2, PRPF3, PRPF31, PRPF4, PRSS23, PRSS8, PRXL2A, PSAP, PSMC1, PSMD10, PSMD7, PSMF1,
PTPRK, PTRH2, PTTG1IP, PUF60, RAB22A, RAB3GAP1, RAB5IF, RALA, RALB, RAN, RARS1, RASD1, RBM14, RBM17, RBM22, REEP5, RGS16, RHOA, RHOB, RND3, RNF114, RNF149, RNF7, RP9, RPL15,
RPL36AL, RPL39, RPP40, RPS6KB1, RRS1, RSL1D1, RSPRY1, RTF2, S100A10, S100P, SAP18, SARNP, SAT1, SCARB2, SCCPDH, SCNN1A, SDC4, SDF2L1, SEC61G, SET, SF3B2, SF3B4, SF3B6, SLC12A9, SLC2A8,
SLC3A2, SLC5A6, SLC6A14, SLC7A5, SNAR-A1, SNRPG, SPINT2, SPTSSA, SRF, ST3GAL4, STOM, STX16, SUPT4H1, SYNCRIP, TAP1, TENT5A, TGFBI, THAP11, THAP12, TIMM23, TMBIM6, TMCO1, TMED3, TMED9, TMEM87A,
TMSB10, TMX2, TNFRSF11B, TOMM40, TOMM7, TP53INP1, TPD52L2, TPM1, TPRG1L, TRIM37, TRMT112, TRUB2, TSFM, TSPAN17, TUBB4B, TUFM, TUFT1, TXNIP, TYK2, UBC, UBE2L3, UQCRFS1, VAMP8, VARS2, VCL,
WDR1, WWP1, YTHDF1, ZBTB33, ZDHHC7, ZFAND2A, ZNF14, ZNF217, ZNF263, ZNF296, ZNF428, ZNF593, ZNF622, ZNHIT3, ZYX

Down-regulated or lower (260):
TYSND1, RPS25, FLOT2, NDUFS8, SERF2, CCNI, STMN3, OSTF1, MSRB2, MGP, SRSF5, SYS1-DBNDD2, RPL5, RPS27A, PPP6C, ACOT13, PAXX, NDUFB5, HSPA8, TMEM106C, BSCL2, SEPTIN9, MUC1, ATP5MC2, CSE1L,
HMGN1, XRCC5, RPS20, SSU72, ESD, XBP1, FAM120AOS, RMI2, PRR15L, CKS1B, DBI, TNNT1, RPL31, PPDPF, TBCA, PRC1, RPL30, RPA3, RPL3, POLR2A, ESR1, NUDT14, RPS4X, RPL8, SLC2A4RG,
SPTSSB, CYB5B, JUND, RUSC1, ANP32B, DAP, FTL, ACAT2, LGALS1, HINT1, RPL13A, SPPL2A, RPL11, RPL7A, NDUFB2, SUPT16H, LY6E, UBB, CMC2, ANXA5, NOP53, MDK, TMEM141, CDK2AP1, ENO1,
ROMO1, CCND1, TK1, FADS1, UBE2T, PCBP2, RPL19, TPD52L1, MRPS6, PTTG1, TXNDC17, EIF4A1, ZFYVE21, CDC20, BTBD2, SLC25A5, SLC25A6, KRT19, SRSF1, ATP5PD, SCD, COX8A, THOC7, HNRNPAB, DNAJB11,
TST, LDHA, ETFB, GFRA1, SOD1, GMPS, KDELR2, RPL4, TECR, SLC39A6, GTPBP6, CTSD, CBS, BOLA2B, IMPDH2, EBP, RPS16, TMBIM4, LDLR, TPT1, H2AZ1, CYC1, MYB, RPS3, DNAJC9,
RPS11, TCEAL4, AIF1L, MCM7, GALK1, SLC37A4, ATP5F1B, RAB31, CENPB, AGR3, UHRF1, AGR2, CALM1, CYBA, H4C3, ELAPOR1, ST6GALNAC2, DNMT1, HSP90AB1, MGMT, FASN, DHCR7, SUMO3, RPL13AP6, RPS10,
SMIM14, CXXC5, MIF, ATAD2, TMEM238, IGFBP4, PFKP, NRAS, LMBR1, CKLF, RPL27, PHLDA1, FKBP4, HNRNPA2B1, LPCAT1, MAT2A, AURKB, RPS12, FBP1, TM7SF2, EIF3E, UQCC2, HS3ST3A1, COX7C, COX17,
CLIC3, LINC00938, GLA, ALG8, RPS21, HNRNPA3, RPS8, MAGED1, PSMB4, DEK, IDH2, ARPC1A, CALM3, RABGAP1, NMRAL1, TFF1, HNRNPH1, RPS6, MRPL17, POLE, RPS27, HSPB1, RPS9, DPYSL2, MAPK3,
RPL13AP3, TFF3, H3-5, TMEM258, SAE1, SNRNP25, PSMC3, EXOSC6, MLPH, DYNLT2B, RPS18, S100A11, DYNC2I2, TMEM205, EEF1A2, TMEM256, RHOBTB3, RPS15A, UGDH, UBE2M, NME4, CA2, TIMELESS, DARS2, ISOC1,
RAD51C, AARS1, LAGE3, PPP1CA, HEXB, RPL12, H2AJ, EVL, HNRNPD, RBMX, OAZ1, PCCB, SERPINA3, DDX39A, CELSR2, RRM1, PCLAF, CENPN, TSPAN13, UBA52, EIF4G2, ELP2, SF3B3, LINC01291, CLEC2D,
TUG1, RPS19, RPS5, RPS28, YWHAQ, CHLSN, TUBA1B, CCNB2, BMP7, H4C14

Set: 1 uM DZNep GSE15200 mcf7:499
Study: GSE15200
